Set: Elucidate Function Rorc Rorgamma GSE74981 1
Species: Homo sapiens
Database: Enrichr library RNAseq Automatic GEO Signatures Human
Study: GSE74981
Set type: genes differentially expressed between conditions of a GEO RNA-seq study

Up-regulated or higher (250):
IFRD1 NAMPT NUPR1 ZNF25 ABCA1 VEGFA PER1 SLC6A9 CCNG2 MAP1LC3B MYH9 SAMD4A MCL1 EFHD1 LOXL2 RORC NEDD4L YPEL2 SREBF1 SHROOM3 MKNK2 VAT1 TGIF1 PIK3IP1 TGFBI
MYH14 MYO10 WSB1 ZNF165 BTG1 LAMC1 CD55 KLHL24 ZC3H12A AFF4 NET1 NFE2L1 BHLHE40 MAP1B RAB11FIP1 ZDHHC7 TMEM265 FLVCR2 NOTCH2 TMEM63C MAFF PIM3 TBC1D8 EPB41L4B OPTN
B4GALT4 KRT80 BBC3 CLCN5 ABCG1 MTSS2 STOM BTG2 BAG6 NEURL1B CAPN2 DDIT4 AKIRIN2 TOM1L2 CKAP5 JMY FLNA ULBP1 TXNIP UGDH FOSL2 KLF4 EML2 CH507-42P11.8 LNX2
TRIB3 ZNF217 RHOQ SNX16 HSPA5 KRT81 ATF3 PPP1R15A MMP15 PFKFB2 CPEB4 BCL6 CIART ERN1 STK39 SEMA3B ICAM1 FTH1 CRELD1 PTPRJ ELF3 TP53INP1 OTUD1 ENC1 KDM7A
MUC20 DSP SESN2 HOMER2 SLC7A2 ARFGEF3 DDIT3 ACSS2 SLC3A2 SPINT1 L1CAM VPS13C SPTBN4 NR1D2 FASN IRF2BP2 GTF2IRD1 ABCC8 NEBL DBP FNDC3B KCNG1 LPP ENPP1 IFFO2
PRSS22 TSC22D2 WWC3 LMO7 SQSTM1 RRAGD DUSP4 GADD45A CYP1A1 NOTCH1 TIMP3 SIN3B SIL1 MAFB DLG5 ERRFI1 CEBPG ACSL1 SLC7A11 CDKN1A WIPI1 ZYX TMPRSS2 ATF6 ME1
LLGL2 IQGAP3 ADGRG1 ATXN1 MT1X KIAA0513 MT2A LTBR LAMA3 CSNK1A1 ACACA ATP1A1 ANXA2 INSR LPIN1 TSKU NCR3LG1 NEDD9 PIM1 KCNJ11 FKBP5 IL6R ZBTB10 FNIP1 MGLL
KLF6 NUCB2 LYST BATF NECTIN4 NRP1 CLIP2 S100P PCK2 WBP2 CHD5 KLF11 GAB2 CLIP1 ST3GAL5 XPOT RAP1GAP SLC7A5 NEU1 CREBRF SEC24D TPD52 CHD2 AARS1 CHST11
KLF9 RRAS JDP2 FADS3 AMOTL2 SCD TUBE1 EPAS1 MEAF6 ADGRG6 CLCN7 ARRDC1 PRSS8 SPAG9 AHNAK EMP1 B4GALT1 HERPUD1 TSC22D1 TSC22D3 ASNS SREBF2 NDE1 NBPF19 CCSER2
NDRG1 HS1BP3 ANXA3 DOP1B CDC25B ALCAM ITGB6 CBX4 PPL VMP1 PBXIP1 UNC5B GDF15 STC1 PCDH1 LCP1 BRI3 SCNN1A HDAC5 ELF5 ZNRF1 TTC39B FOXO3 ZC3H6 ZFP36

Down-regulated or lower (250):
SLC6A14, BRCC3, CDV3, IPO9, DNAJC9, TRPS1, UMPS, BLM, GINS4, AREG, PEG10, TOPBP1, MOCS2, MRTO4, E2F2, SNRNP25, PRMT6, ABAT, SRSF3, MT-CO3, RECQL4, FANCA, SMC2, POLR3H, DCLRE1B,
TFAM, MCM10, EIF5, UNC119B, CDC6, ATPSCKMT, PCNA, NT5DC2, IRX3, HNRNPAB, FANCI, HR, MCM7, TMX1, SRSF6, DBNL, PLK2, CCDC137, IMP3, TK1, HNRNPM, GPATCH4, SKP2, IRX5, NASP,
TUBB4B, TOMM40, TUBB, CDC25A, NOP56, CDCA7L, CDC45, MECOM, MMP16, KITLG, HSPA8, RETREG1, DTL, TEDC1, UBR7, SRSF2, DYNC2I2, NPY1R, RAP2C, MCM6, PPP1R3C, TUBG1, FEN1, GEN1, TIAM1,
NCAM2, BRI3BP, BAMBI, RTL8B, PHTF1, RFC2, THOP1, H1-5, VMA21, SPIN3, COPS9, EXOSC2, LDHA, PCLAF, SRSF7, DSCC1, AP4E1, ERCC6L, CCDC170, CLSPN, AMOTL1, AGPAT5, POLA2, CDCA7, CDC7,
SPC24, SLC12A2, DNA2, DCPH1, CFAP44, RANBP1, MSH2, MSH6, PMP22, FIGNL1, DDX46, TRAK2, SRSF1, FAM111B, DCDC2, WDR76, UTP20, MT-ND3, C6orf141, BCL2, NECAB1, GEMIN4, DHFR, AMIGO2, ALDH1B1,
TEX14, ISOC1, FREM2, RMI2, SNRPD3, MYCBP, BCLAF1, CACYBP, ANKEF1, MATN2, LCMT2, TAOK2, PDZK1, TONSL, IL20, CHLSN, ZMPSTE24, BMPER, HSPA1B, GINS1, SLC39A6, SRRT, NCAPH2, BRCA1, LIG1,
HSPA1A, HSPH1, EIF1AX, WDR3, TMEM150C, MCM3, ZWINT, SMIM10L1, SLC39A8, DTYMK, TGIF2, RFC5, SLC4A10, POLR3K, WDR77, ASF1B, NHERF1, THBS1, ESCO2, NCOA5, SYTL5, POLE, RPUSD1, H2AC12, CXCR4,
GTF2IP4, NOL11, DHX9, RRM2, OLFM1, AIF1L, MYBL2, GDAP1, HNRNPA2B1, STARD7, PIK3R1, GINS2, DDIAS, RAD54B, E2F1, RAB31, SYK, RAB30, ESR1, MCM4, BRIP1, SUB1, ZNF367, ELOVL2, RRP15,
CCNE2, PARD6B, CCT2, POLD1, ITGA2, GFRA1, UHRF1, MYB, KIF12, POP1, EGLN3, ATAD3A, MBD3, FKBP4, JAK1, EXO1, ORC1, CHAF1A, RBL1, TRA2B, DNAJA1, ADCY1, BRCA2, NUCLEOLIN, CEP78,
TMEM64, MCM5, SFXN2, PGR, ZNF778, MALRD1, HELLS, DUT, TFDP1, CBX6, E2F7, ADAMTS19, NOP58, OTUD6B, GNPNAT1, FBXO9, TCF19, POLA1, UNG, DSN1, RUSC1, PSMD12, PA2G4, SKA3, MCM2
